# Age Microenvironment Specifies Mll-Rearranged GSE105087 1

Organism: Mus musculus
Source: Enrichr library RNAseq Automatic GEO Signatures Mouse
Set type: genes differentially expressed between conditions of a GEO RNA-seq study

Up-regulated or higher (250):
4930438A08Rik, 4930523C07Rik, Abca13, Abhd5, Adtrp, Aff2, AI607873, AIM1, Amotl2, Ankrd28, Ankrd44, Ano1, Ano4, Arhgap10, Arhgap44, Asap1, Atp8a1, Azgp1, Bank1, BC100530, BC117090, Bcl11a, Bltp1, Braf, C1qa,
C3, Caly, Camp, Card6, Ccm2l, Ccno, Ccr3, Cd5l, Cd86, Cep128, Cers6, Ces1d, Ces2g, Ces5a, Cfh, Cftr, Chd5, Chd7, Cldn1, Clec3a, Clec4n, Cntd1, Col6a6, Cotl1, Cpeb4,
Cplx2, CR974586.6, Cracr2a, Ctla2a, Cyp39a1, Dagla, Ddx3y, Dennd2d, Dhrs9, Dmxl2, Dnajb3, Dnajc13, Dnase1l1, Dnd1, Dop1a, Drgx, Eif2s3y, Hlf, Epha5, Epn2, Eps8, Ets1, Evi5, Exoc6b, Fam110c,
Fam124b, Fam149a, Fam199x, Fbn1, Fcgr1, Ffar2, Fgd6, Flt4, Fnip1, Foxl3, G0s2, Gad1-ps, Gdf3, Ggt5, Gjb3, Gm10097, Gm10780, Gm13241, Gm13245, Gm13940, Gm15530, Gm15789, Gm16204, Gm18422, Gm19040,
Gm4017, Gm42669, Gm43540, Gm650, Gpr21, Gpr22, Has2, Hnmt, Hormad2, Hpse2, Hspa4l, Hunk, Hycc2, Ica1, Ifnlr1, Igf1, Il1rl2, Il1rn, Inhba, Insyn2a, Itgb2l, Ivl, Jazf1, Kcnab1, Kcnh5,
Kdm5d, Kif1b, L3mbtl1, Lhfpl2, Lmo7, Ltf, Lyst, Map3k15, Marchf8, Mcemp1, Mertk, Mettl24, Mfap3l, Mgl2, Mgst2, Mical2, Mogat2, Mpzl3, Mroh2a, Ms4a20, Nav2, Ngp, Nhlh2, Nktr, Nme9,
Ear2, Nrp1, Nrp2, Ntrk3, Oas1g, Oas2, Olfml2b, Pax8, Pcdhga5, Peli2, Pik3c2a, Pilra, Pilrb1, Pilrb2, Pip5k1b, Pla2g4d, Pla2g7, Plekhg1, Plin2, Plscr1l1, Pou5f2, Ppp1r12a, Ppp1r42, Ppp1r9a, Prelid3a,
Prkcb, Prokr1, Prom1, Prps1l1, Ptch2, Ptger2, Qrich2, Rab8b, Ralgapa1, Ramp3, Rapgef5, Rasgef1a, Reg2, Reps2, Rhcg, Rhoj, Ric3, Rnf144b, RP23-154H18.2, Rsbn1, Rusc2, S100a8, S100a9, Samd9l, Scnn1a,
Sla, Shroom2, Shtn1, Sik2, Slc16a4, Slc32a1, Slc36a2, Slc40a1, Slc6a12, Slc7a11, Slco4c1, Snx13, Spata31f1b, St8sia5, Stac, Stfa1, Stk39, Syne1, Syne2, Taf7l2, Tcf7, Tg, Tlr4, Tmc7, Tmem170b,
Tmem198, Tmem72, Tmx4, Tnfrsf23, Tnfrsf26, Tnfsf13, Tnfsf13b, Trp53inp1, Tspoap1, Ttc21a, Tuba8, Ube2l6, Uty, Vps13b, Wrn, Wwp1, Xk, Zcchc14, Zfp268, Zfp597, Zfp697, Zfp750, Zfp831, Zfp948, Zfp987

Down-regulated or lower (250):
Hes2 Ins2 Ak4 Rcn2 Ubac2 Kif5a Cxxc5 Ly86 Hsh2d Npas3 Bik Gpr62 Grhpr H2-Oa Amigo1 Ncs1 Sh3glb1 2810047C21Rik1 Xrra1 Tubg2 Prpsap1 Gcat Ctsa Tamalin Smim10l2a
Pelo Tecr 4933405L10Rik Gm26992 Crtap Samd13 Scpep1 Slc35f2 Pnck Dsel Ext1 Rab4a H2-Ab1 1500011B03Rik Icam4 Ak3 Macrod1 Abcg8 Aldoa Cd34 Tut4 Vmn2r84 Acsf2 Kcna3 Podxl2
Maml2 Slc16a11 Fam89b Cltb Elovl4 Pcgf6 Hmgn1 Ubac1 Rasgef1c Ugt1a7c Ly6k Rpusd3 Ankrd13b Dusp2 Or4e2 Cox4i2 Slc17a7 Ier5l Pkp3 Rtn4r 2610524H06Rik Ptprcap Mfge8 Tmem9 H13
Vangl2 Nr0b2 Abhd14a Tmem254 Tnfsf9 Trpm1 Cd68 Fras1 Zik1 Apbb1 Dbx2 Cpa3 Irf8 Cacna1a Slamf6 Ppfia4 Kcne3 Ogfod3 Arhgdig Ssbp2 Pafah1b3 P4ha1 Mgarp Kcnq5 Nipsnap1
Nr4a2 Ifi30 Kcng1 Neurl2 Gstp1 Lat2 Mmp11 Aldoc Ccdc40 Zfp575 Ift56 Mlkl Mtcl1 Npy Ergic3 Egfl7 Fam174b Serinc3 Selplg Rag2 Cyp4f18 Klk1b27 Cep85 Slc9a7 Sult1c1
Ass1 Il17rb Lipt2 Sncaip Vldlr Vegfb Ripk4 Bri3bp Tbc1d10c Zfp385a CAAA01147332.1 Armcx4 Galnt14 Epop Pcsk6 Gfra4 Sdr39u1 Siglecg Tmem203 Oaf Il27ra Gm8815 6430571L13Rik Btnl2 Nrip1
Tgif1 Hs3st3b1 Wdr86 Pi15 Igsf8 Ociad2 Macroh2a1 Pld6 Tespa1 Tmem268 Mindy4 Prdm16 Pomgnt2 Rasa4 1110032F04Rik Glb1 Slc25a23 Rspo1 Panx1 Kash5 Mansc4 Ap5s1 Tpm4 Satb1 H2-T11-ps
Calml4 Ppp1r36dn Tex14 Rcn1 Rab19 H2-DMa Slc35b4 H2-T23 Tmem238 Tmem59l Bmyc Apobec3 Aif1l Six5 Napsa Tmem109 H2-Q7 Abca1 Fbxl2 Trim55 Serpine2 Tpst1 B4gat1 Psmb8 Ank
Ankrd37 Flt3 Fkbp1a Mmgt2 Slc2a1 D730001G18RIK Prr5 Klhl41 Fxyd1 Iqcg Raet1e Qrfp Fsd2 Armcx2 Apoc1 Cd200r4 Galk1 Jund Aff3 Dleu7 Gpr183 Rsph9 1700001O22Rik Ccl3 Txndc5
Sox12 H2-Q6 Tuba1a Fam110d Clec10a Pcp4l1 Spns3 Ly6d Arfgef3 Eno1 Rasgrf2 Mndal Fads3 Alpl Igkv14-111 Hmces Faah Mrgpre Sestd1 Tsen34 Klk8 Ly6e Nap1l3 Ifi203 Ntmt1

Study: GSE105087
